# GSE143944 2 V 3 RIBOCICLIB HUMAN

Organism: Homo sapiens
Source: Enrichr library RummaGEO DrugPerturbations 2025
Set type: genes differentially expressed after treatment with a drug or compound
Resource: https://rummageo.com/

Up-regulated or higher (1034):
AACS, AAK1, ABAT, ABCA12, ABCA4, ABCC10, ABCC2, ABCC3, ABTB2, ACBD7, ACKR3, ACP6, ACTA2, ACTR3C, ADA, ADAM19, ADAMTS19, ADAMTSL5, ADCY1, ADGRE2, ADGRF4, ADGRG1, ADORA1, ADORA2A, ADRA2A,
AFAP1L2, AHR, AHRR, AKAP13, AKT3, ALAS1, ALDH1A3, ALDH3B1, ALDOC, ALPK3, ALS2CL, AMDHD1, AMER1, AMIGO2, AMOT, AMT, AMZ1, ANGPT1, ANKRD1, ANKRD2, ANKRD37, ANKRD6, ANTXR2, ANXA9, AOPEP,
APOL2, APOL6, AQP3, ARAP1, ARC, ARFGEF1, ARFIP2, ARHGAP22, ARHGAP26, ARHGAP28, ARHGAP44, ARHGEF26, ARHGEF6, ARID4A, ARL4D, ARMCX3, ARMCX5, ARMCX6, ARTN, ASB9, ASCC1, ASCL5, ASIC1, ASNS, ATAT1,
ATF3, ATF6B, ATL1, ATM, ATOSA, ATP10D, ATP11A, ATP11B, ATP4B, ATP6V1B1, ATP8A1, ATP8B2, ATP8B3, ATRX, AUTS2, B2M, B3GALT2, B4GALT1, BACE2, BAG1, BAIAP2L2, BAIAP3, BAMBI, BASP1, BATF,
BBS9, BCAM, BCAS3, BCHE, BCL2, BCL6, BCL9L, BDKRB2, BEST1, BEX3, BGN, BHLHA15, BIN1, BIRC3, BLCAP, BLTP1, BMP5, BRINP3, BRPF3, BRSK1, BTG2, BTN3A1, BTN3A2, BTN3A3, C11orf68,
C14orf132, C17orf107, C1D, C1QTNF1, C1QTNF6, C3orf52, C4orf54, C5AR2, CACNA1D, CACNA1G, CACNA1H, CACNA2D1, CACNB1, CALB2, CAMK2B, CAND2, CAPN1, CAPN13, CAPN2, CAV1, CCDC110, CCDC120, CCDC141, CCDC144A, CCDC15,
CCDC191, CCDC32, CCDC66, CCDC9B, CCNG2, CD22, CD37, CD55, CD59, CDC42EP1, CDC42EP2, CDC42EP3, CDH11, CDH6, CDK6, CDKL2, CEBPD, CEMIP2, CEP170, CEP85L, CERS1, CES3, CFAP251, CFAP68, CFB,
CFLAR, CHAC1, CHD6, CHD7, CHPF, CHRD, CIITA, CILP2, CKB, CKMT2, CLCN5, CLDN4, CLMB, CLSTN3, CLU, CNTN1, CNTN3, CNTNAP1, COL12A1, COL15A1, COL16A1, COL18A1, COL1A1, COL21A1, COL6A3,
COL7A1, COL8A1, CPA4, CPAMD8, CRABP2, CREB3L1, CREB3L2, CREG2, CRIM1, CRYAB, CSF1R, CSKMT, CSPP1, CSRP1, CTC1, CTSB, CTSD, CTSV, CWC27, CXXC5, CYB5R1, CYBA, CYP1A1, CYP1A2, CYP2J2,
CYP4B1, CYP4F22, DCD, DDIT4, DDR1, DDX60, DDX60L, DECR2, DENND2C, DENND2D, DENND5B, DEPTOR, DHRS2, DHX37, DIPK1A, DISP2, DLC1, DLG5, DLGAP4, DMD, DMPK, DMXL1, DMXL2, DNAH5, DNAH7,
DNAJC6, DNHD1, DNM3, DOC2A, DOCK4, DOCK8, DOK4, DSCAM, DST, DTX4, DUSP12, DUSP2, DUSP4, DYNC2H1, DYNC2I1, DYRK1B, DZANK1, EDEM2, EDN1, EEIG1, EEIG2, EFEMP1, EGFL7, EHF, EIF4EBP1,
ELF3, ELF5, ELOVL5, EMX2, ENC1, ENDOD1, ENPP1, ENTHD1, ENTREP3, EP300, EPAS1, EPB41L1, EPDR1, EPG5, EPHA4, EPHB6, EPOR, EPPIN, EPS15L1, ERLIN2, ERN1, ERVW-1, EVC, EXT1, FAM107A,
FAM131A, FAT1, FAT4, FBLIM1, FBXL15, FBXW10B, FBXW8, FCGR1A, FCHSD1, FCSK, FERMT2, FGF23, FGF9, FGFR2, FHL2, FITM2, FKBP10, FKBP11, FLNA, FLRT3, FLVCR2, FN3K, FOS, FOSB, FOXO3,
FRMD4A, FRMD8, FSIP2, FSTL3, FTCD, FUT3, FUZ, GALNS, GAS6, GBP2, GBP4, GCC2, GDAP1, GDF15, GDPD5, GFPT2, GGT5, GJA1, GLB1, GLDC, GLMP, GLRX, GLS2, GMNN, GNAI1,
GNAO1, GNAT2, GOLGA7B, GPR155, GPR158, GPR25, GPR85, GPT, GPT2, GRAMD1B, GRAMD2A, GRAMD2B, GRAMD4, GREB1, GRID2, GRK3, GSDMA, GSTT1, GSTT2B, GTF2IRD2B, GUCY1A2, GULP1, H2AL3, H2BC4, H3C7,
HAL, HCN2, HEATR4, HECW2, HERPUD1, HIP1, HLA-A, HLA-B, HLA-DQA1, HLA-DQB2, HLA-F, HM13, HMBOX1, HMGCLL1, HMOX1, HPN, HS3ST3B1, HSD11B2, HSD17B1, HSD3B1, HSPA12A, HSPA5, HSPB8, HUWE1, HYDIN,
ICAM1, ID3, ID4, IER3, IFI30, IFI35, IFI44, IFI44L, IFIT1, IFITM10, IFNGR1, IFT140, IFT57, IGF2R, IGLON5, IGSF22, IKBKE, IL1RAPL1, IL20, INAVA, INHBA, INHBE, INPP5D, INSYN1, INTU,
IQANK1, IQSEC1, IRF1, IRF9, IRS2, IRX6, ISYNA1, ITGA2, ITM2C, IVD, IVL, IZUMO4, JCAD, JMJD1C, JMJD7-PLA2G4B, KANTR, KAT6B, KCNH3, KCNN4, KCNQ5, KCTD13, KDM4A, KDM5B, KHNYN, KIAA0825,
KIAA1671, KIF13B, KIF16B, KIF21B, KIF26B, KIF5C, KLF15, KLHDC7B, KLHL24, KLRC4, KNDC1, KRT15, KRT18, KRT4, KRT75, KSR1, KYNU, L1CAM, L3MBTL1, LAMB1, LAMB3, LASP1NB, LCAT, LDHD, LDOC1,
LGALS3BP, LGI1, LHFPL2, LIPK, LMCD1, LMO1, LMTK1, LMTK3, LOC102724428, LOC102724560, LONRF2, LRG1, LRRC4, LRRC56, LRRC61, LSAMP, LTB, LTC4S, LXN, LYPD6B, MAB21L3, MACROH2A2, MAGED1, MAN1A1, MAP1LC3B2,
MAP2K3, MAP3K12, MAP3K8, MAP7D3, MAPK15, MAST3, MAST4, MBD5, MBNL2, MCC, MCF2L, MCHR1, MDK, MDM4, MEAK7, MED12L, MED13L, MEF2D, METAP2, MGAM, MGP, MICAL2, MLIP, MMAB, MMP16,
MMRN2, MNT, MOCS1, MOK, MOV10, MPP3, MPPED1, MPPED2, MRTFB, MSLN, MSN, MTCL1, MTMR11, MUC1, MUSK, MX1, MXD4, MYC, MYL9, MYLK, MYLK3, MYO16, MYOF, MZB1, N4BP3,
NABP1, NAGK, NALF1, NAT8, NAV1, NBEA, NBEAL1, NBPF10, NCF2, NCKAP5L, NCOR2, NDRG4, NECAB1, NECTIN4, NEDD9, NFIA, NFKB2, NFYA, NGEF, NME4, NOL4L, NOTCH3, NPIPB13, NPIPB2, NPNT,
NPY1R, NR4A1, NR4A2, NRP1, NRXN3, NSUN6, NTF4, NTSR1, NUDT17, NWD1, OAS1, OGDHL, OLFM2, OLFML3, OMG, ONECUT2, OR1I1, OR5A1, ORAI2, OSMR, P2RX4, P2RY2, P2RY6, P3H4, PADI1,
PADI2, PADI3, PAQR6, PATJ, PBXIP1, PCCA, PCDH10, PCDH7, PCDHA12, PCDHA3, PCDHA4, PCDHB3, PCDHB9, PCDHGA10, PCDHGA12, PCDHGA6, PCDHGA9, PCDHGB5, PCK2, PCNX2, PCSK1N, PDCD4, PDE10A, PDE3B, PDE4B,
PDE4D, PDE4DIP, PDLIM1, PDLIM7, PDZK1, PEG10, PEG3, PFKFB3, PFN2, PGCKA1, PGLYRP2, PGM5, PGPEP1, PGR, PGRMC2, PHF21A, PHGDH, PHLDA1, PHLDB2, PHYKPL, PIAS3, PIK3C2B, PIK3R1, PKD1L1, PKIB,
PKIG, PLA2G4F, PLAAT3, PLBD1, PLCXD2, PLEKHM1, PLIN4, PLIN5, PLK2, PLPP2, PLPP5, PLPPR2, PLPPR3, PNPLA3, PNPLA6, PNRC1, POLR3A, PPARGC1B, PPFIA1, PPFIA4, PPM1J, PPOX, PPP1R3C, PPP2R3A, PPP3CA,
PRKCE, PROM2, PRR36, PRR5, PRRG1, PRRG3, PRSS22, PRSS27, PRSS8, PRTG, PTGER3, PTGES, PTK6, PTPRM, PTRH2, PXDN, PXMP4, PYGL, PZP, QPCTL, QPRT, RAB15, RAB26, RAB3A, RAB6B,
RABL3, RADX, RAPGEFL1, RASA3, RASAL3, RASD1, RASD2, RASGRP1, RASSF4, RBM24, RBPMS, RCN1, RFESD, RFX5, RGL3, RGS14, RGS16, RGS18, RHOBTB1, RHOBTB3, RHOF, RHOV, RIPOR3, RNASEH2A, RNF19A,
RNF24, RNF7, RNPC3, ROBO2, RPS6KA2, RTL10, RTL5, RTN1, RUNDC3A, RUNX2, RUSC2, RYR2, S100A12, S100A4, S100A8, S100A9, SACK1A, SAMD4A, SAMD5, SARDH, SARM1, SCARA3, SCARB1, SCD5, SCGB1D1,
SCNN1A, SCUBE3, SDK1, SEC14L3, SEC24D, SELENOM, SEMA3B, SEMA4A, SEMA4G, SEMA5A, SEMA6B, SEPTIN11, SERPINA1, SERPINA3, SESN1, SETBP1, SGPP2, SH2D3A, SH3BP5, SH3KBP1, SH3RF2, SHC2, SHISA4, SHISA5, SHOC1,
SHROOM3, SIAE, SIAH2, SIDT2, SIN3B, SIPA1L1, SIPA1L2, SKAP2, SLC12A3, SLC12A4, SLC12A9, SLC13A3, SLC15A4, SLC16A2, SLC16A3, SLC16A4, SLC17A5, SLC19A2, SLC22A24, SLC22A31, SLC24A4, SLC26A2, SLC27A5, SLC2A11, SLC2A6,
SLC31A2, SLC33A2, SLC35C1, SLC39A10, SLC39A14, SLC3A2, SLC41A2, SLC43A2, SLC46A1, SLC4A7, SLC50A1, SLC5A8, SLC60A2, SLC6A6, SLC7A11, SLC7A5, SLC8A2, SLC9A2, SLC9A7, SLC9C1, SLFN12L, SLITRK1, SMIM22, SMKR1, SNCG,
SNORC, SNX22, SNX25, SOCS3, SORBS1, SOX9, SPANXA2, SPATA31F1, SPECC1L, SPINK4, SPNS2, SPTBN4, SPTBN5, SRC, SRGAP1, SRGAP2, SSBP3, ST6GAL1, ST6GALNAC4, STARD13, STAT6, STC2, STING1, STRA6, STS,
SULF2, SULT1A1, SULT1A2, SULT2B1, SUOX, SUPT20HL2, SUSD2, SUSD3, SUSD4, SVIL, SYBU, SYNGAP1, SYNGR3, SYNPO, SYNPO2, SYT14, SYT8, SYT9, SYTL2, SYTL5, SYVN1, TACC2, TAF1D, TAS2R4, TAS2R5,
TBC1D1, TBKBP1, TCF7L2, TCIM, TCTN3, TDRD1, TEAD1, TECPR1, TENM3, TEX14, TEX19, TEX35, TFPI, TGFB2, TGFBR3L, TGIF2, TGM1, THBD, THBS1, THEM4, TIGD1, TIMP1, TIPARP, TJP3, TLCD2,
TLR6, TM7SF2, TMC7, TMC8, TMED10, TMED9, TMEM106A, TMEM108, TMEM125, TMEM131L, TMEM184A, TMEM218, TMEM40, TMEM86A, TNFAIP3, TNFRSF1A, TNIK, TNS1, TOB1, TOM1, TP53INP1, TP53INP2, TP63, TPD52L1, TPRG1,
TRANK1, TRIM46, TRIM5, TRIM52, TRIM55, TRIM58, TRIP10, TRIP6, TSC22D2, TSHR, TSKU, TSPYL2, TTC14, TTC17, TTC34, TTC39A, TTC7B, TTLL3, TTR, TTYH2, TUBB6, TUBG2, TUG1, TXLNB, UBL4A,
UBN2, UGGT2, UGT1A1, UGT1A6, UGT1A7, ULBP3, ULK1, UNC119, UNC13D, UPK3B, USF3, USP11, USP2, UTS2B, VCAN, VEPH1, VMP1, VPS13B, VPS35L, VSIG10L, VTN, VWA7, VWDE, WDR13, WDR27,
WFDC1, WNK4, WNT6, WWC3, WWOX, WWP1, XKRX, YBX3, YPEL2, YPEL4, ZBBX, ZBED3, ZBTB20, ZBTB32, ZBTB37, ZCCHC2, ZDHHC11, ZDHHC4, ZFHX2, ZFP36L1, ZFTA, ZFYVE28, ZMIZ1, ZMYND8, ZNF134,
ZNF135, ZNF211, ZNF221, ZNF226, ZNF233, ZNF268, ZNF284, ZNF331, ZNF333, ZNF385D, ZNF419, ZNF462, ZNF492, ZNF506, ZNF516, ZNF530, ZNF532, ZNF549, ZNF550, ZNF552, ZNF587, ZNF587B, ZNF697, ZNF703, ZNF706,
ZNF76, ZNF772, ZNF773, ZNF783, ZNF793, ZNF891, ZNRF1, ZSCAN18, ZSCAN30

Down-regulated or lower (560):
CCNE2, FAM111B, SLITRK6, MAGI3, MAPT, UHRF1, BSG, SAP30, FABP7, CYREN, FOXA1, TMPO, SOWAHA, KIF13A, H3C13, SPATA13, PAFAH1B3, SPC24, RABEP1, PSD3, AKR7A2, CD9, NEURL1B, CHN1, STARD10,
LDLRAD4, CAMTA1, TENT5B, TLE1, SLC9D1, SOWAHC, TNFRSF6B, PRC1, SLC35E2B, SMC3, EDARADD, KIF11, GRHL1, TFF1, HMGB1, MCM3, STMN1, REEP1, SLC25A33, H2AC12, POLD3, BCL2L11, RAD51AP1, HMGB2, GALNT15,
APPL1, KIF2C, PWP2, SUGT1, MTOR, H1-4, GTF3C5, UTP11, LBR, DDX23, ZDHHC20, PRPF38B, ZMYM1, PCNA, CENPU, HAUS2, H4C15, GPD1L, RFC2, SRSF10, PLOD2, PKMYT1, MGST3, CLSTN1, EZH2,
CDKN2C, COG4, MTIF3, NFYB, KLF11, H2AC4, C1orf115, ATAD2B, TMEM222, EFS, CDC25A, NOP56, HMGN1, MCM4, SF3A3, LRP2, FBLN1, NSMAF, LRIG3, SCRN1, SERTAD4, PPIE, ENO1, PPP1R3D, TAF5L,
FAM20B, TFDP1, POLA2, MACF1, EFR3B, CTPS1, CHAF1B, PTPRA, CENPO, GTF3C2, SDF4, HLCS, HADH, NOL10, PTPRG, H2BC11, UNG, TTF1, CENPI, H2AC11, ACVR1B, PHF19, PABPC4, GINS2, E2F2,
ELOVL2, DNAJC8, KIF20A, EXOSC10, ZNF439, CBX2, CNOT10, NR2C2AP, LNX2, TMEM45B, MICOS10, HSPH1, B4GALNT2, HACD3, MCUR1, CDC45, ZNF367, GINS3, H2BC12, SLC16A6, RORA, SAE1, CPLANE1, TXNIP, ANKLE2,
EFHD2, SSBP2, TSHZ1, NEMP2, GRK6, IQGAP2, INO80E, C3orf70, NBAS, RAD51, FANCI, PTTG1IP, GRIK4, FAM234B, H3C7, EML5, HSPA2, MEAF6, ELAVL1, SLC1A4, MEX3D, H1-5, GREB1L, ICMT, SOAT2,
MALT1, RACGAP1, E2F7, KLF7, EXOSC2, LRRK2, WDR76, H2BC5, PRRG4, TRAPPC10, MAP3K6, NSD2, LTN1, S1PR3, NCAPG2, TK1, H2AC20, TRAF7, UGT8, RETREG1, ATP5MC2, KIFC1, TIA1, SMIM14, KIF22,
NDUFAB1, E2F8, GPAT3, EFHD1, H2AC14, UBL4A, IGFBP5, PAPSS1, MYO19, DHFR, H2BC17, B4GALT5, SMC4, MBOAT2, SARNP, SPTSSB, KCNMA1, CDK2, SMC5, H1-2, LIN9, PAXX, DHX15, DNAJA4, SQOR,
SSTR2, SENP1, CLN6, TRIM37, BARD1, TRMT61B, ADD3, B3GALNT1, H2AC21, CDCA7, BEND3, HMMR, FHIP1A, PRPF40A, MPDU1, NNT, REXO2, RHOB, TLNRD1, KANK1, UBE2J2, MCM5, MXD3, RBBP4, PLCH1,
RRM2, CARHSP1, BCL7C, KLHL23, GALNT10, USP48, NUSAP1, AKT1, CLSPN, BTBD6, COMMD3-BMI1, SYNE2, KIF23, KLF3, SRSF3, LIN54, ST3GAL5, GALE, NUDT4, SLC66A3, SELENOI, PXMP2, ACOT7, MSH6, TIMM17B,
ETNK1, IMPA2, TMEM170A, CAP1, ITSN2, BMP2K, NUP188, PDZD2, WSB2, NUP205, NCBP1, SGMS2, BRCA2, SKA3, RBL1, RFC5, AZGP1, ESPL1, MAPKAP1, RRM1, SIX2, ADI1, GTF2E2, GNA11, HSPA4L,
DONSON, PAQR4, TMPRSS3, CEP85, BDH1, ERP29, SLC39A11, PMEPA1, HADHB, MICOS10-NBL1, AKR7A3, SLC29A1, TMEM150C, ELOA, ESR1, B3GLCT, UIMC1, MCM10, SRRM1, PHF2, PLOD1, TOMM40, SET, BLM, E2F1,
RLF, EMC1, CHPT1, H2AC7, SAMD1, MYCBP, NUF2, NBPF1, DDOST, CHAF1A, NDRG1, TCEA3, TBX3, TOP2A, SKA1, DTL, NCAM2, H2BC18, TEAD4, KHK, DSPP, TTC3, RGS12, CDK14, ZNF704,
SLC12A2, YTHDF2, RBM3, H1-10, CEP78, DVL1, H2BC4, RFC4, NECAP2, RALY, DCLRE1B, HAUS1, MFN2, SLC7A8, H2BC21, ELAPOR1, SMAP2, LRBA, MELK, MRPL20, PSMC3, ASAP2, NEK4, BAZ1B, GNPTAB,
WEE1, CBFB, VPS29, MUCL1, SMC6, ST6GALNAC2, MRPL39, SLC16A14, DNAJC1, SH3D19, ALDH4A1, MAP3K1, GPD2, CNN3, MMP15, MORC3, MAPKAPK5, MYO10, ARHGEF2, TUBA1B, CDC5L, GTF3A, PDIA6, RUSC1, SMURF2,
CDCA7L, PPP1CA, HELLS, SRSF1, KDM1A, CDCA4, RCC2, SRSF2, TSTD1, ANKRD13A, SLC25A15, QNG1, CDH15, ZFP69, CRAT, H2AX, ID2, PLEKHM2, SMARCA2, POLA1, GTSE1, QSOX1, CCNF, MCM7, RAB33B,
CECR2, DAND5, UBE2T, H2AC6, RPL22, DHTKD1, BRCA1, TUBA1C, SRSF7, AK2, CDT1, FZD6, FBXO5, FEN1, GSTZ1, MRPL24, HNRNPD, SSX2IP, KLHL42, GMNN, GNL2, SPAG5, C12orf57, AFF3, ATAD2,
TIAM1, FIGNL1, DNMBP, RPL11, WASF2, PITHD1, CENPH, NCAPH2, ADAM15, POLE2, SLC25A21, SLC24A3, RPS7, PRIM1, FANCG, RPS6KA5, NIPSNAP3A, PSIP1, NIBAN2, PFKL, CNTNAP2, SYCP2, BUB1B-PAK6, KANSL2, PPT1,
LDLRAP1, APAF1, DYNC2I2, ARF6, SPC25, PIMREG, FGFR4, AAAS, TMEM106C, SFPQ, PTPDC1, UTP18, ITPKB, C9orf40, ABCB10, KHDRBS1, ZNF518B, TMEM201, SDC1, LRRCC1, HMGN2, SLBP, NDUFS5, HADHA, SESTD1,
TMX2, CNTLN, H2BC15, DNAJC9, BCAT2, RBMX, FBP1, SFMBT2, B3GALT5, PPM1G, PHF13, FIP1L1, TMEM51, NEK3, CDCA5, MAZ, PACSIN2, VPS36, CASP7, TMBIM6, HNRNPDL, MRPS34, MRTO4, DEK, GSTM4,
NUDT15, TMEM97, ASF1B, GNB1, ALDH2, IQGAP3, USP18, NOC2L, TCF19, MASTL, H2BC14, PTMA, DNAJC22, NDE1, PPP4C, TBC1D4, ADCY8, HP1BP3, SCD, SAXO6, TYMS, RCC1, DNA2, LMNB1, CENPA,
DBI, ABCA1, S100A13, EXO1, ZDHHC6, H2BC13, PA2G4, NEMP1, TYRO3, NRBP1

Study: GSE143944
